Organism: Homo sapiens
Source: Enrichr library Table Mining of CRISPR Studies
Set type: hits from tables of published CRISPR screens

Genes (9):
- TGFB1 (transforming growth factor beta 1)
- SERPINE1 (serpin family E member 1)
- GADD45B (growth arrest and DNA damage inducible beta)
- SMAD1 (SMAD family member 1)
- BMPR2 (bone morphogenetic protein receptor type 2)
- AMHR2 (anti-Mullerian hormone receptor type 2)
- GDF3 (growth differentiation factor 3)
- STK38L (serine/threonine kinase 38 like)
- TGFB2 (transforming growth factor beta 2)

Set: Tgf knockout downregulated lines cell, PMC6589181 (Table4)
Study: PMC6589181
